Organism: Homo sapiens
Source: Enrichr library LINCS L1000 CRISPR KO Consensus Sigs
Set type: genes differentially expressed after knockdown, knockout, mutation or overexpression of the named gene
Resource: https://maayanlab.cloud/sigcom-lincs/#/Download

Up-regulated or higher (249):
ABHD2, ACD, ADA2, ADAM19, ADGRG6, ADGRL2, ADIRF, AKAP12, ALDH1A1, ALDH3A2, ALOX5, ANXA11, AQP3, ATP5MC1, AXL, BACE2, BCAP31, CADM1, CAPG, CAPZB, CCND1, CCND2, CCNF, CD320, CDC42,
CDCA4, CDH1, CDH2, CDKN2C, CDS1, CETN2, CHGB, CLU, COG2, COL5A2, COL6A1, COL6A3, COPS7A, CORO1C, COTL1, CPA3, CPB1, CPE, CPVL, CREG1, CST3, CST6, CTSB, CTSC, CTSH,
CXCL13, CYP4B1, CYTL1, DACH1, DCXR, DDAH1, DDX10, DES, DHDDS, DHRS2, DKC1, DLAT, DNAJC12, DNMT3A, DPY19L1, EDN3, EFHD2, EGFL6, EHF, EIF4G1, ELOVL2, EMP2, ENOPH1, EPHB2, FABP5,
FABP7, FAR2, FASN, FBN2, FBP1, FBXO21, FCGBP, FGFR1, FGFR3, FGL2, FKBP10, FKBP5, FLRT3, FOXF1, FOXM1, FST, G6PD, GAL, GALNT12, GALNT3, GATM, GNAS, GOLT1B, GOT2, GPI,
GTF3A, GTPBP8, GZMB, HHEX, HMGB1, HOPX, HPCAL1, HSPB8, IGFBP4, IGFBP5, IL1RN, IRAK1, ITGAE, ITM2C, JAM3, JPT1, KCND3, KCNJ16, KRT19, LANCL2, LASP1, LOXL2, LRP4, LRRC17, LSM5,
LYZ, M6PR, MAGEA12, MAGEA3, MAGEA6, MAN1C1, MANSC1, MCM5, MLF1, MPZL2, MRPL3, MRPL42, MSN, MT1E, MT1H, MT1HL1, MT1X, MT2A, NAE1, NAXD, NEBL, NETO2, NFIB, NME4, NMU,
NNMT, NPTX2, NR2F6, NUAK1, ODC1, OGFOD3, OLFM4, OLFML3, P2RX5, P3H2, P3H4, PCBP1, PCNA, PDE1A, PDGFA, PDIA3, PDLIM3, PGD, PHLDA1, PIK3CD, PLAT, PLBD1, PLEKHA5, PLIN2, PLK1,
PLN, PLPBP, PMM2, POLE2, PPP1R3C, PPT1, PRKAG2, PRSS3, PTGDS, PVALB, PWP1, QPCT, RAB20, RAB31, RAD23B, RARRES1, RARRES2, RBP1, RBPMS, RGS1, RGS5, RIOX2, RNASET2, RPN1, RXYLT1,
S100A2, SCNN1A, SERPINA1, SERPINE2, SLC20A1, SLC24A3, SLC27A2, SMARCA1, SNX10, SNX11, SORD, SRM, SSR1, ST3GAL5, SYBU, TACC2, TACSTD2, TBL1X, TBL1XR1, TCIM, TESC, TFPI, TFPI2, TFRC, TGFB2,
TGFBI, TGM2, TIMP1, TM4SF1, TMEM176A, TMEM176B, TMT1A, TNS3, TRAM1, TSPAN12, TSPAN4, TSPAN5, TUBB, TUBB6, UBL4A, UCHL3, UCP2, UGCG, VDAC1, VOPP1, WWTR1, YAP1, ZBTB20, ZNF185

Down-regulated or lower (245):
CFTR, SAR1B, TCTA, PTPRK, ABHD3, GAPDH, ATF3, FADS3, BRD8, ATF4, NSA2, DYRK1A, LY96, JADE2, EGR1, NPY, ARID5B, PIP, BAMBI, CEP57, PLIN1, KLF6, HSPA1A, STX4, ERAP1,
MAPK9, LAP3, HECA, ARFIP2, WASF1, NNT, LAMC2, APOL3, PANK3, SH3YL1, ZNF394, EFNA1, LETMD1, ADAMTS5, SAMD9, CLEC2B, GCH1, CHAC1, SCGB2A1, CHRDL1, CHN1, TFF3, IFRD1, RAPGEF2, EFHD1,
JMJD1C, HMGCR, EVI2A, MME, TMEM259, MICB, ISCA1, SLC26A2, HNMT, BCL11B, DNTT, CLTB, RABGGTB, IL15, COL9A2, NFIL3, CASP2, GRAMD2B, KRT14, BTG1, SPIN1, MYB, BBX, RGCC, PIEZO1,
DSP, LRIG1, WDR91, OPTN, HSPB1, NR1D2, GSTP1, TARBP1, USP18, RPL26L1, PPP1R15A, MBNL2, FAM13B, JUNB, NVL, IFIH1, CLCA2, MFAP3L, PIK3R1, NT5E, ADIPOQ, ACADVL, GEM, CDKN1A, PCF11,
CLK4, KANK1, ALCAM, MOAP1, HOXD1, LAMA3, KRT23, CXCR4, ZFYVE26, CLINT1, ABHD4, AKAP8, SRSF5, HMG20B, IFI27, DMXL1, MYRF, FAM53C, HBP1, FABP4, TUT7, UBE2B, OFD1, HDAC9, RUFY1,
TJP2, RUNX1, RPL29, EIF1B, CALCOCO2, PPIC, GRB7, TFAP2C, DDIT3, SLAMF1, KLF2, G0S2, CCL8, CIDEC, LAMB3, NDFIP1, ZFP36, YPEL5, WDR47, CTSV, FMO5, DDX42, DYRK3, SAV1, FTH1,
NTRK2, GAS1, CRYAB, HACD2, PER1, LZTFL1, SERPINB2, HLA-B, PILRB, DNAJB9, ITGB4, GSN, RECK, PLCB1, HSPA13, IRF9, OAT, NDRG1, IFIT3, ZEB1, KRT16, GOLPH3, TIMM9, VLDLR, EIF2S3,
HTRA2, JMJD6, ADA, MRPL22, GADD45A, PODXL, HIGD2A, TFF1, DEPP1, LARP6, ABCC4, MAML1, CAMLG, CCNG1, STC2, SNX2, NDUFS7, SLC35D1, AKAP8L, PYCARD, AREG, ARID4B, CLDND1, ISG20, GPX4,
BIK, MARCO, PPM1D, COMP, MGAT4B, CNOT6, DUSP10, LPL, GSTK1, DST, PAM, ZKSCAN1, TIPARP, TRIM2, ZFP36L2, RABGAP1, TRPM4, RCAN1, IRF1, RNF44, DGLUCY, TNFSF10, HINT1, PSMB9, NOTCH1,
TMPRSS3, TOX3, KLK5, CCN2, PROM1, MAMLD1, TXNIP, ADM, MCTP1, CTNNA1, DAPK1, SKP1, GABRP, TM4SF4, PDE4DIP, UBR2, IRS2, SYT1, ATP6V0E1, PRSS12

Set: TAF9
